# CRCGN015_MCF10A.WT.HP_24H:C05

Organism: Homo sapiens
Source: Harmonizome dataset Carcinogenome Chemical Perturbation Carcinogenicity Signatures
Set type: small molecule perturbation
Association: gene-small molecule perturbation associations by differential expression of gene following small molecule perturbation
Measurement: gene expression by L1000 assay

tranilast 33.33 um perturbation at 24 h in MCF10A.WT.HP (Carcinogenome)

Increased expression (14):
SLC27A3, GSTZ1, COMP, TUBB6, CIAO3, RGS2, MUC1, SERPINE1, KLHDC2, RPL39L, PDLIM1, DNMT1, S100A4, ECM1

Decreased expression (22):
UFM1 THAP11 SNX6 UBE2C CHIC2 DNTTIP2 KDM3A CIRBP PPP2R3C GOLT1B CREG1 STMN1 FASTKD5 CDK1 ARFIP2 GLOD4 HADH DUSP14 ITGAE BASP1 USP6NL HIPK3
